Organism: Homo sapiens
Source: Enrichr library LINCS L1000 Chem Pert Consensus Sigs
Set type: genes differentially expressed after treatment with a drug or compound
Resource: https://maayanlab.cloud/sigcom-lincs/#/Download

Up-regulated or higher (240):
ACAA1, ACAT1, ACTA1, ACTC1, ACTN2, ADM, AGT, AHCY, AKR7A2, AKR7A3, ALDH1A2, ALDH2, ALDH6A1, AOC1, AREG, ARFGAP3, ARMCX1, ARMCX2, ASNS, ASS1, ATF4, ATP8A1, B4GALT6, BAALC, BHMT2,
BOLA1, BSG, CA2, CAMK2N1, CAPRIN2, CCNB1IP1, CCND2, CCNG2, CD200, CD34, CD38, CD69, CDC42EP3, CDK1, CDK5RAP3, CEACAM1, CEBPG, CHAC1, CHI3L1, CKAP4, CKM, CLIC3, COG5, COXFA4L2, CRABP2,
CRCT1, CRYAB, CSNK1E, CSRP3, CTH, CXCL11, CYTL1, DACH1, DDIT3, DDR2, DDX60, DES, DLC1, DLD, DNAJB9, DNM1L, DNTT, E2F2, ECM1, EDN1, EFHD1, EIF1, EIF2S2, EIF4EBP1, ELP5,
EMX2, EPHX2, FAM3C, FHL1, FLNB, FLT3, FSTL1, G0S2, GALNT3, GATM, GFPT1, GGPS1, GJA1, GNAS, GNPAT, GOLGA8H, GOT1, GPX3, GSTA4, GSTT1, GTPBP2, HBD, HDAC6, HDAC9, HDDC2,
HEBP2, HERC5, HLTF, HSPA13, IARS2, IDH2, IDH3A, IDO1, IFI44, IFI6, IFRD1, IGFBP5, IL13RA2, IL1A, IL1B, IL1RN, IMPA2, IMPDH2, INHBA, ITGA4, KANK1, KCNG1, KLF10, KLHL41, KLK5,
KRT16, KRT6A, KRT6B, LAP3, LGALS1, LYST, MACF1, MAN2A1, MAP7, MB, MFAP5, MMP12, MMP2, MN1, MRPS16, MRPS2, MTHFD2, MYH3, MYL1, MYL2, MYL6B, MYOT, NBAS, NDRG1, NID1,
NPR3, NPTX2, NRCAM, NUPR1, OARD1, PAK1, PAN2, PCBP2, PCK1, PCK2, PCP4, PDE4DIP, PDLIM3, PEG3, PGAM1, PHGDH, PHYH, PKP1, PLAGL1, PLCB1, POSTN, PPP1R3C, PPP3CB, PRELID3B, PROM1,
PSAT1, PTGIS, PYCR1, RASA1, RBCK1, RCAN1, RHCG, RHOBTB3, RND3, RPS5, RRAGD, S100A14, S100P, SERPINB2, SH3BGR, SH3YL1, SHMT2, SLC2A10, SLC38A1, SLC47A1, SLC6A8, SLC7A1, SLC7A11, SLN, SMPX,
SMTN, SPARCL1, SPART, SPATS2L, SPINK2, SPRR1B, SPRY1, ST6GALNAC5, STC2, STK38L, TAGLN, TBL1X, TCF4, TES, TGM3, THBS4, TLE4, TMPRSS11E, TNFRSF21, TNNC1, TNNC2, TNNI1, TNNT1, TOP2A, TPD52L1,
TRIB3, TSPAN12, TSPAN7, TST, TTN, UAP1, UPP1, VEGFA, VLDLR, VPS72, XPOT, XYLT1, ZFAND1, ZNF22, ZSCAN18

Down-regulated or lower (246):
CYP4B1, PRDX1, ABCC4, TACSTD2, FGFR2, CXCL2, MT2A, JCHAIN, IL27RA, CFI, BID, HSPA8, RRS1, NVL, SYNE2, IL6ST, SV2B, ADH1B, SAP30, TMEM255A, DOLK, JPT1, MAGEA6, RELB, LTB,
FOXC1, ELF1, HS3ST2, SCD, FASN, NUP153, POU2AF1, RAB20, PGRMC1, LAPTM4B, GCLM, PSMD11, RARRES1, NSDHL, PAQR4, TNFSF10, NKX3-1, TFPI, KRT15, CYP1B1, SLCO3A1, SLC6A6, NCF4, F3, DHCR24,
PLXNA1, IL7R, ACLY, SYNGR2, LTBP2, LXN, HSPH1, INSIG1, CLDN1, BIK, ADGRE5, IL1R1, PDGFRL, SLPI, CXCL13, MUC4, HMOX1, GPRC5C, DAXX, SPP1, LTF, VAMP8, BTG2, FAM13B, TMEM50A,
DNAJA1, KLRB1, EAPP, WFDC2, FKBP5, FUCA1, CLU, MAGEA12, ELOVL6, UCHL1, PIM2, PTPRN2, PIK3IP1, SFRP4, FOLR1, EMP2, CSPP1, APOC1, ZCCHC2, DNAJA3, FADS1, SLC12A2, NELL2, PTCH1, TOX3,
NQO1, CD9, MS4A1, SPIB, PFKFB3, SLC27A2, PRKAR2B, SERPINA1, FADS3, CD4, ITK, TCN1, PSMC3, LITAF, MAGEA3, TUBA1A, RRAD, HNRNPM, MMP7, RRAS2, ZNF207, CYB5A, SLC22A4, CYP1A1, SYBU,
BEX3, VNN2, MT1HL1, GDE1, BPIFA1, RUNX3, DCTPP1, LBH, STK17A, C3, PNPLA3, MT1X, IDI1, C4BPA, ADORA3, TMC5, RFX5, LGALS3BP, MT1F, MAFB, CDC42EP4, FCGBP, TSC22D1, EBP, SECISBP2L,
CHP1, MT1G, FAM171A1, UST, SLC43A3, KRT18, COL4A5, NASP, GPRC5A, DTX4, DRC9, C3AR1, ALCAM, CD27, IRS2, MSMB, CLEC7A, CXADR, AKR1C1, GZMK, BIRC3, CTSS, ARHGAP15, SPOCK2, IGFBP6,
WNT5A, OSMR, UCP2, C7, TSPAN8, ACAT2, MSLN, MT1E, SERINC5, MT1H, HMGCS1, SQSTM1, PIR, TGFBR2, TMT1A, GRB7, ZBTB16, SCGB1A1, FASTKD5, LSS, KIF14, COL7A1, FAM53C, SFPQ, NPL,
CXCL8, CES1, WWC1, ELOVL5, CSNK1A1, HSPA1A, BASP1, SLC44A4, CCND3, TMEM87A, ABHD4, CCL19, RPP38, CHST15, SORD, SLC34A2, EPCAM, LRP4, CFB, RGS1, STEAP3, XPO7, DNAJC6, SNAP25, TCF7,
SMS, PLAAT4, VAMP1, CTSC, TFRC, S100A4, DCUN1D1, DEGS1, IKBKE, MAGEA1, SELENBP1, TOB1, CCR7, LRP8, FADS2, AFF1, ADIRF, NUP85, MAF, JADE2, MPZL1

Gene list: Galangin
